Set: HEY2 KO MOUSE GSE6526 CREEDSID GENE 1512
Species: Mus musculus
Database: Enrichr library TF Perturbations Followed by Expression
Study: GSE6526
Set type: genes differentially expressed after knockdown, knockout, mutation or overexpression of the named gene
Resource: http://www.ncbi.nlm.nih.gov/geo/

Up-regulated or higher (333):
Acadm, Acadsb, Aco2, Adamts5, Adamtsl3, Akap11, Akr1a1, Aldh3a1, Angpt2, Ank1, Antxr1, Ap3s1, Appl2, Aqp1, Arhgap35, Arhgef25, Bnc1, Atp1b3, Atp5f1a, Atp5mk, Atp5pf, Atp6v0e, Atp6v1a, Atp6v1f, Atp6v1g1,
Atraid, B2m, Bag3, Bicc1, Bloc1s1, Bmp4, Btf3, Btg1, Calhm5, Calr, Cat, Cavin3, Cbx6, Ccdc68, Ccng2, Ccni, Cd164, Cd200, Cd24a, Cd55, Cd81, Cd9, Cdc42ep3, Cdh11, Cdh2,
Cdo1, Clec2d, Clk1, Clta, Col14a1, Col1a1, Col4a5, Commd3, Coro1b, Cox6c, Cox7a2, Cox7a2l, Cpne1, Crip2, Ctbp1, Ctnnb1, Cxcl12, Cyb5a, Cyba, Cyp1b1, Dazap2, Dctn2, Dctn6, Ddah2, Ddb1,
Ddx17, Dek, Dennd5a, Dpysl2, Dstn, Dtx3, Dync1i2, Efemp1, Ehbp1, Eif4a2, Eif4b, Emb, Ephx1, Etfa, F2r, Fabp5, Fads1, Fat1, Fbln5, Fhl1, Filip1l, Flot1, Foxc1, Fstl1, Fzd1,
Fzd2, Fzd7, Gab1, Gabarapl1, Gas6, Gask1b, Glt8d1, Glyr1, Gnai2, Gpam, Gpc6, Gpx4, Gpx8, Grina, Gstm2, Gstt1, Gxylt2, H2bc13, H3f3a, Hexb, Higd1c, Higd2a, Hipk3, Hnrnpa0, Hnrnpul1,
Homer3, Hsbp1, Hsd17b4, Id1, Idh1, Ifitm2, Ifitm3, Igfbp2, Igfbp3, Ik, Il2, Il33, Islr, Itgb5, Itm2b, Itm2c, Jpt1, Kpna2, Krcc1, Lamp1, Lamtor5, Laptm4a, Leprot, Lhfpl6, Lix1l,
Lratd2, Lrp1, Lrrc58, Ltbp4, Lum, Lxn, Lztr1, MARC2, Marcks, Mat2b, Mettl9, Mgp, Mgst1, Mid1ip1, Mindy2, Pfn2, Mrfap1, Mrps6, Psap, Mtch1, Mxra8, Myadm, Myh10, Myo18a, Myrf, Naa38,
Naca, Nbr1, Ndfip1, Ndnf, Ndrg1, Ndufa6, Ndufs2, Neat1, Nek9, Nenf, Nfe2l1, Nkain4, Nme1, Nop10, Npr2, Nptn, Nrbp2, Nudt4, Oat, Oaz1, Ogn, Omd, Id3, Ost4, Oxct1,
Pafah2, Paics, Paip2, Pamr1, Papss1, Parm1, Pawr, Pcbp1, Pcbp2, PCDHB17P, Pcdhga10, Pcmtd2, Pde5a, Pdgfrb, Pdlim2, Perp, Pigp, Pip4p2, Pla2g4a, Plin3, Plod3, Plpp1, Pltp, Pnp, Polr2a,
Polr2m, Ppic, Prdm6, Prelp, Prkar1a, Pkd2, Prmt2, Psenen, Psme1, Ptgr1, Pxk, Pmp22, Rab9, Ranbp9, Rasa3, Rasl11a, Rbp1, Rcn2, Reck, Reep5, Rere, Rnase4, Rnf145, Rnf181, Rnf44,
Rpl22, Rpl22l1, Rpl32, Rpl7, Rpn2, Rps2, Rps7, Scand1, Scara3, Scpep1, Sdhc, Selenok, Selenop, Sema3c, Sema3d, Sema3f, Serinc1, Serpinb9, Serping1, Sesn1, Sfrp2, Sh3bgrl, Skap2, Skp1, Slc12a2,
Slc25a4, Slc44a2, Slc48a1, Slc5a3, Slc66a3, Smim11, Smim14, Smoc1, Snai2, Snx18, Snx3, Spcs3, Sptssa, Stmn1, Stx7, Sulf1, Sumo2, Surf1, Svil, Synpo, Tanc1, Tcp11l2, Tjp1, Tmbim6, Tmco1,
Tmem106b, Tmem176b, Tmem256, Tmem45a, Tmem50a, Tmem98, Tpp1, Trappc2l, Trappc6b, Tsen34, Tspan3, Tspan31, Tvp23b, Txndc12, Txnip, Ube2e1, Ube2h, Ubr5, Ugt1a10, Uqcrh, Vegfd, Vkorc1, Vnn1, Vps26a, Vps26c,
Vps28, Wdr83os, Ypel2, Ypel3, Ywhae, Ywhaq, Zc2hc1a

Down-regulated or lower (205):
Actb Akap12 Amd1 Ankrd1 Ankrd50 Anp32b Anxa8 Arl6ip5 Asns Atf3 Atf4 Bcar1 Bhlhe40 Bloc1s2 Brd2 Btg2 Bud31 C1qbp Ccn1 Ccn2 Ccnl1 Cct5 Cd44 Cdkn1a Cebpb
Chac1 Chst1 Cnbp Col4a1 Crip1 Csrnp1 Cstb Ctdp1 Cxcl1 Ddit3 Ddx39a Ddx3x Dnaja1 Dnajb1 Dnajb4 Dusp1 Dusp4 Dusp5 Dusp6 Eef1a1 Egr1 Egr2 Egr3 Eif1 Eif2s2
Eif3c Eif4a1 Eif5 Eif5a Eif6 Emp1 Enc1 Epha2 Ereg Errfi1 F3 Fam107b Flnc Fos Fosb Fosl1 Fosl2 Fscn1 Fst Gadd45g Gars1 Glrx5 Gnl3 H3f3b Hacd1
Hars1 Hbegf Hk2 Hmga2 Hmox1 Hsd17b12 Hsp90aa1 Hsp90ab1 Hspa1a Hspa1b Hspa5 Hspb1 Hspd1 Hsph1 Idi1 Ier2 Ier3 Ier5 Ifrd1 Impdh2 Itpripl2 Jun Junb Jund Klf10
Klf4 Klf6 Kpnb1 Krt19 Lgals1 Lgals3 Lrrc59 Maff Mafk Mak16 Malat1 Map2k3 Mat2a Mcfd2 Mcl1 Mir22hg Mrto4 Msln MT2A Mthfd2 Nars1 Ndufa1 Ndufa13 Nfil3 Nfkbiz
Nhp2 Nme2 Noct Myc Nop2 Nop56 Nop58 Nr4a1 Olr1 Osgin1 Pakap Pcdh19 Pcna Pgk1 Phc2 Phf5a Phlda1 Piezo1 Pim1 Pkp1 Plaur Plk2 Pmepa1 Polr2k Ppa1
Ppib Ppp1r15a Psat1 Ptgs2 Ptp4a1 Ranbp1 Rars1 Rhob Zfp36 Rpl14 Rpl17 Rpl23 Rpl23a Rpl26 Rpl28 Rpl41 Rpl8 Rplp2 Rps26 S100a16 S100a4 Sat1 Sdc4 Serpinb2 Serpine1
Sertad1 Sertad2 Sgk1 Spp1 Skil Slc2a1 Slc30a4 Slc3a2 Slc7a1 Slc7a5 Socs3 Socs5 Srm Srsf5 Swi5 Tars1 Timm23 Timp1 Tinagl1 Tkt Tnfaip3 Tnfrsf12a Tpt1 Tsr1 Tuba4a
Tubb6 Ubc Uba52 Ugdh Utp4
